Organism: Homo sapiens
Source: Harmonizome dataset NIBR DRUG-seq U2OS MoA Box Gene Expression Profiles
Set type: drug perturbation
Association: gene-drug perturbation associations by differential expression of gene following drug perturbation
Measurement: gene expression by RNA-seq

Increased expression (10):
- TIMM8B (translocase of inner mitochondrial membrane 8 homolog B)
- CDC20 (cell division cycle 20)
- MYL6 (myosin light chain 6)
- TUBB4B (tubulin beta 4B class IVb)
- UBB (ubiquitin B)
- LSM7 (LSM7 homolog, U6 small nuclear RNA and mRNA degradation associated)
- TUFM (Tu translation elongation factor, mitochondrial)
- COX6B1 (cytochrome c oxidase subunit 6B1)
- APH1A (aph-1A gamma-secretase subunit)
- HSPB1 (heat shock protein family B (small) member 1)

Decreased expression (4):
- ZKSCAN1 (zinc finger with KRAB and SCAN domains 1)
- RDH10 (retinol dehydrogenase 10)
- SUGCT (succinyl-CoA:glutarate-CoA transferase)
- SSTR2 (somatostatin receptor 2)

Gene list: AA-38-TT50_0.1uM
Dose=0.1uM, Anandamide, K(V)4.3 Channel Blocker;TRPV1 (Vanilloid VR1 Receptor) Agonists;Cannabinoid CB1 Agonists targeting CNR1, CNR2, TRPV1, GPR55 (Novartis, 5281969)
Link: https://pubchem.ncbi.nlm.nih.gov/compound/5281969
